Organism: Homo sapiens
Source: Harmonizome dataset LINCS L1000 CMAP Signatures of Differentially Expressed Genes for Small Molecules
Set type: small molecule perturbation
Association: gene-small molecule associations by differential expression of gene following small molecule perturbation
Measurement: gene expression by L1000 assay

Increased expression (46):
SLC27A3 MAN1A1 NPTX2 SGK1 FGL2 ARMCX2 DDIT4 TSC22D3 TLR4 F2RL1 SCG2 1060P11.3 NT5E IVNS1ABP ARL4C PTGS1 IGL PELI1 LGALS4 HBB JCHAIN FOS XIST COL1A2 PDGFRA
MBNL2 LYZ FEZ1 IGFBP5 DNAJB6 TXNIP ANPEP CEMIP LIMCH1 MTSS1 HMOX1 CEP57 JAG1 EPAS1 CITED2 PTGS2 RHOB SLC6A8 ABHD6 RTN1 CCNG2

Decreased expression (19):
- ADGRG2 (adhesion G protein-coupled receptor G2)
- ALDH3A1 (aldehyde dehydrogenase 3 family member A1)
- CBR3 (carbonyl reductase 3)
- CHI3L2 (chitinase 3 like 2)
- CRIP1 (cysteine rich protein 1)
- EMP3 (epithelial membrane protein 3 (MAM blood group))
- KRT7 (keratin 7)
- PRR7 (proline rich 7, synaptic)
- PTGES (prostaglandin E synthase)
- RPL27A (ribosomal protein L27a)
- RPL37A (ribosomal protein L37a)
- RPL38 (ribosomal protein L38)
- RPS11 (ribosomal protein S11)
- TARBP1 (tRNA guanosine 2 -O-methyltransferase TARBP1)
- TCN1 (transcobalamin 1)
- UGCG (UDP-glucose ceramide glucosyltransferase)
- UPK1B (uroplakin 1B)
- VCAN (versican)
- YBX3 (Y-box binding protein 3)

Gene set: BRD-K10484463_1483-0018_A549_6.0_h_10.0_um
